Gene set: BRD-A17065207_Brefeldin A_VCAP_6.0_h_10.0_um
Species: Homo sapiens
Database: Harmonizome dataset LINCS L1000 CMAP Signatures of Differentially Expressed Genes for Small Molecules
Set type: small molecule perturbation
Association: gene-small molecule associations by differential expression of gene following small molecule perturbation
Measurement: gene expression by L1000 assay

Increased expression (85):
- 1060P11.3
- AARS1 (alanyl-tRNA synthetase 1)
- ACBD3 (acyl-CoA binding domain containing 3)
- ARHGEF2 (Rho/Rac guanine nucleotide exchange factor 2)
- ARMCX3 (armadillo repeat containing X-linked 3)
- ASNS (asparagine synthetase (glutamine-hydrolyzing))
- AZGP1 (alpha-2-glycoprotein 1, zinc-binding)
- BHLHE41 (basic helix-loop-helix family member e41)
- CALU (calumenin)
- CARS1 (cysteinyl-tRNA synthetase 1)
- CCL2 (C-C motif chemokine ligand 2)
- CHAC1 (ChaC glutathione specific gamma-glutamylcyclotransferase 1)
- CHIC2 (cysteine rich hydrophobic domain 2)
- CLIC4 (CLIC family member 4)
- COPB2 (coat protein complex I subunit beta 2)
- CREB3L2 (cAMP responsive element binding protein 3 like 2)
- DDIT3 (DNA damage inducible transcript 3)
- DDIT4 (DNA damage inducible transcript 4)
- DNAJB9 (DnaJ heat shock protein family (Hsp40) member B9)
- EDEM1 (ER degradation enhancing alpha-mannosidase like protein 1)
- EIF2AK3 (eukaryotic translation initiation factor 2 alpha kinase 3)
- EIF4EBP1 (eukaryotic translation initiation factor 4E binding protein 1)
- ELANE (elastase, neutrophil expressed)
- EPRS1 (glutamyl-prolyl-tRNA synthetase 1)
- FKBP11 (FKBP prolyl isomerase 11)
- GFPT1 (glutamine--fructose-6-phosphate transaminase 1)
- GOT1 (glutamic-oxaloacetic transaminase 1)
- GRB10 (growth factor receptor bound protein 10)
- GUSBP11 (GUSB pseudogene 11)
- HDLBP (high density lipoprotein binding protein)
- HERPUD1 (homocysteine inducible ER protein with ubiquitin like domain 1)
- HOOK2 (hook microtubule tethering protein 2)
- HSPA13 (heat shock protein family A (Hsp70) member 13)
- IARS1 (isoleucyl-tRNA synthetase 1)
- IFRD1 (interferon related developmental regulator 1)
- IGFBP5 (insulin like growth factor binding protein 5)
- IGHD (immunoglobulin heavy constant delta)
- IGHM (immunoglobulin heavy constant mu)
- IGKC (immunoglobulin kappa constant)
- IGKV1-5 (immunoglobulin kappa variable 1-5)
- IGKV3-20 (immunoglobulin kappa variable 3-20)
- IGKV4-1 (immunoglobulin kappa variable 4-1)
- IGL (immunoglobulin lambda locus)
- IGLJ3 (immunoglobulin lambda joining 3)
- IGLV2-23 (immunoglobulin lambda variable 2-23)
- IGLV3-19 (immunoglobulin lambda variable 3-19)
- JMJD6 (jumonji domain containing 6, arginine demethylase and lysine hydroxylase)
- KDELR3 (KDEL endoplasmic reticulum protein retention receptor 3)
- KRT7 (keratin 7)
- MAGED1 (MAGE family member D1)
- MANF (mesencephalic astrocyte derived neurotrophic factor)
- MARS1 (methionyl-tRNA synthetase 1)
- MED8 (mediator complex subunit 8)
- MTHFD2 (methylenetetrahydrofolate dehydrogenase (NADP+ dependent) 2, methenyltetrahydrofolate cyclohydrolase)
- MYDGF (myeloid derived growth factor)
- NFIL3 (nuclear factor, interleukin 3 regulated)
- NNMT (nicotinamide N-methyltransferase)
- NUCB2 (nucleobindin 2)
- PCK2 (phosphoenolpyruvate carboxykinase 2, mitochondrial)
- PEG3 (paternally expressed 3)
- PHGDH (phosphoglycerate dehydrogenase)
- PSAT1 (phosphoserine aminotransferase 1)
- RAD9A (RAD9 checkpoint clamp component A)
- SARS1 (seryl-tRNA synthetase 1)
- SCGB1D2 (secretoglobin family 1D member 2)
- SCGB2A2 (secretoglobin family 2A member 2)
- SEC13 (SEC13 homolog, nuclear pore and COPII component)
- SEC24D (SEC24 homolog D, COPII component)
- SEC31A (SEC31 homolog A, COPII component)
- SEL1L (SEL1L adaptor subunit of SYVN1 ubiquitin ligase)
- SERP1 (stress associated endoplasmic reticulum protein 1)
- SHMT2 (serine hydroxymethyltransferase 2)
- SLC1A4 (solute carrier family 1 member 4)
- SLC35B1 (solute carrier family 35 member B1)
- SLC38A1 (solute carrier family 38 member 1)
- SLC38A2 (solute carrier family 38 member 2)
- STC2 (stanniocalcin 2)
- TNFRSF17 (TNF receptor superfamily member 17)
- VEGFA (vascular endothelial growth factor A)
- WARS1 (tryptophanyl-tRNA synthetase 1)
- WIPI1 (WD repeat domain, phosphoinositide interacting 1)
- WNT5A (Wnt family member 5A)
- XIST (X inactive specific transcript)
- YARS1 (tyrosyl-tRNA synthetase 1)
- ZCCHC8 (zinc finger CCHC-type containing 8)

Decreased expression (41):
- IFI6 (interferon alpha inducible protein 6)
- HSP90AA1 (heat shock protein 90 alpha family class A member 1)
- EIF1AY (eukaryotic translation initiation factor 1A Y-linked)
- CCND1 (cyclin D1)
- TSPAN3 (tetraspanin 3)
- TOP2A (DNA topoisomerase II alpha)
- IFITM1 (interferon induced transmembrane protein 1)
- DNAJA1 (DnaJ heat shock protein family (Hsp40) member A1)
- NUP62 (nucleoporin 62)
- PCOLCE2 (procollagen C-endopeptidase enhancer 2)
- SULT1C2 (sulfotransferase family 1C member 2)
- PCNA (proliferating cell nuclear antigen)
- DDX3Y (DEAD-box helicase 3 Y-linked)
- HSPB8 (heat shock protein family B (small) member 8)
- MCM5 (minichromosome maintenance complex component 5)
- PNMA1 (PNMA family member 1)
- LYPLA1 (lysophospholipase 1)
- PTGER4 (prostaglandin E receptor 4)
- NR2F2 (nuclear receptor subfamily 2 group F member 2)
- ALDH1A3 (aldehyde dehydrogenase 1 family member A3)
- DNAJB1 (DnaJ heat shock protein family (Hsp40) member B1)
- HPRT1 (hypoxanthine phosphoribosyltransferase 1)
- BAD (BCL2 associated agonist of cell death)
- DKK1 (dickkopf Wnt signaling pathway inhibitor 1)
- KDM5D (lysine demethylase 5D)
- FABP5 (fatty acid binding protein 5)
- G3BP1 (G3BP stress granule assembly factor 1)
- ITGB5 (integrin subunit beta 5)
- USP9Y (ubiquitin specific peptidase 9 Y-linked)
- FASTKD5 (FASTK mitochondrial RNA regulator 5)
- JPT1 (Jupiter microtubule associated homolog 1)
- TRIM14 (tripartite motif containing 14)
- ARL6IP1 (ARL6 interacting reticulophagy regulator 1)
- PRPS2 (phosphoribosyl pyrophosphate synthetase 2)
- MARCKSL1 (MARCKS like 1)
- COL4A6 (collagen type IV alpha 6 chain)
- HSPA8 (heat shock protein family A (Hsp70) member 8)
- IFIT1 (interferon induced protein with tetratricopeptide repeats 1)
- MPZL1 (myelin protein zero like 1)
- PODXL (podocalyxin like)
- TUBB4B (tubulin beta 4B class IVb)
